Lumateperone (tosylate)_MIA PaCa-2
Homo sapiens, Harmonizome dataset Tahoe Therapeutics Tahoe 100M Perturbation Atlas

Lumateperone (tosylate) perturbation in MIA PaCa-2 cell line (Tahoe Therapeutics)

Set type: drug perturbation
Association: gene-drug perturbation associations by differential expression of gene following drug perturbation
Measurement: gene expression by RNA-seq

Increased expression (100):
DST, ERRFI1, TXNIP, PTMA, FMNL2, PRELID2, HSP90B1, TP63, MYOF, ERO1A, P4HA1, BNIP3L, BIRC3, CADM2, GNGT1, ESYT2, RASSF8, VCL, OGA, WSB1, RPS12, EIF2AK2, NFAT5, CAPRIN2, ZDHHC14,
SQSTM1, HLA-B, RAB7A, PARP14, PLIN2, DNER, POTEF, SEMA3A, EREG, EZR, FTH1, B2M, EPHA4, DDIT4, SDC4, KLF6, EFNA5, RNF213, ADM, HILPDA, CD44, SLK, RAD51B, IFIH1, SP100,
DPYD, SYNE2, CALR, OSBPL8, SMYD3, UBE4B, CAMTA1, NDRG1, SPTAN1, SPAG9, HDAC9, AKAP9, PDE8A, DDX60L, TRIM56, GBE1, ZSWIM6, NFKBIA, SYAP1, CEP250, AMPD3, PDK3, MINDY2, TTC3, ASPH,
VMP1, SLC25A37, PTPRJ, TNS3, MT2A, PFKFB4, COL5A2, MT1E, PICALM, POFUT4, SSH2, PLEKHA4, FHIT, FTL, PDIA4, INTS6, ABTB2, USP9X, RPL12, NR2F1, SEMA3C, SDK1, PPP1R15A, GOLGB1, ZNF638

Decreased expression (100):
GAPDH TXNRD1 SCD SRGAP1 EEF2 EGR1 TM4SF1 SLC38A2 RAI1 SLC4A7 HMGA1 ACTG1 PHLDA1 LOC112694756 UAP1 HSPA5 PSD3 CENPF ASAP1 VIM TMEM41B GPRC5A ITGB1 SPRY4 RTN4
TFPI APP SLC20A1 ZFP36L1 TRIP12 SRGN PABPC1 AHNAK SPRED2 CNOT1 PYGB PPP2R2A MAP1LC3B WDR43 TMSB10 ARHGAP29 UPP1 AP2B1 ANKRD11 THSD4 ZEB1 ASAP2 MKI67 TAPBP GPAT3
PRRC2B CAPN2 ZMYND8 GSK3B WWTR1 IGF2BP3 OSMR OLA1 KMT2E USP34 LUC7L2 SHC1 PRRC2C RASAL2 BMERB1 PYGL SMURF2 ETNK1 CDCP1 TMEM123 ZNF217 KPNA4 PODXL EIF1 ZNF644
GCLM RPS6 MAP4 TRA2B RPL17-C18orf32 ZNF121 YES1 RPL5 RPL35A POM121 RPS23 HNRNPK MATR3 DIAPH3 ANKRD17 PHLDB2 FBXO11 HJURP FLNB LRPPRC KIF18B SERPINB9 B4GALT5 SERPINB1 RASA2
